# CPC006 MCF7 6H-pf 750-80.0

Organism: Homo sapiens
Source: Enrichr library LINCS L1000 Chem Pert
Set type: genes differentially expressed after treatment with a drug or compound
Resource: https://clue.io/

Up-regulated or higher (42):
ACTG1, ADH5, AP3S2, ARHGAP33, ASRGL1, BCKDK, BCL10, CACNG4, CACNG5, CALM1, CBLL1, CCL25, CD33, CD68, CEP76, CHRDL1, COL8A2, CPD, CREB1, DICER1, DPT, DYNC1LI2, ECD, EHD2, FAM13B,
FBXL12, FRMPD1, FRS2, FUS, GABRB3, GDI2, GTF2E2, NOTCH1, PLCE1, PROS1, PTK2B, RFX1, RPL31, SEC23A, SMNDC1, TLCD3A, TRIM13

Down-regulated or lower (21):
CHRNA5 ARHGAP25 ACAD8 ASGR1 ATP8B4 MTCL1 ANAPC5 EID1 CENPC EED HFE CADM4 EML3 COMMD8 MELK BRD3OS NUDT21 CCND3 DPY19L2P2 TUBB6 DNAJC1
